Organism: Homo sapiens
Source: Enrichr library LINCS L1000 Chem Pert
Set type: genes differentially expressed after treatment with a drug or compound
Resource: https://clue.io/

Up-regulated or higher (33):
ATF5, BEX1, CITED2, CLEC11A, CRABP1, CTSA, CYP51A1, DHCR24, FADS1, FDFT1, FDPS, FGFR2, H1-0, H2BC5, HMGCR, HMGCS1, HSPB8, ID3, IFI6, IRS2, LAMP2, LDLR, MSMO1, PROM1, RND3,
SC5D, SCD, SDC2, SQLE, SQSTM1, TFPI, VCL, VEGFA

Down-regulated or lower (15):
AKR1C1, AKR1C2, AUTS2, BIRC5, BMI1, CA12, CCNA2, CD24, CENPA, DDIT4, GPD1L, HLA-DQA1, LUM, MAL, SRPX

Gene set: LJP006 MDAMB231 24H-WZ-4-145-3.33
